Organism: Mus musculus
Source: Enrichr library SysMyo Muscle Gene Sets
Set type: genes differentially expressed in disease samples or models against controls
Resource: http://sys-myo.rhcloud.com/

Up-regulated or higher (227):
2310040G24Rik, 2700099C18Rik, 4930403D09Rik, 4933404I11Rik, 4933417C20Rik, 9030619P08Rik, A930006K02Rik, AB124611, Abcg3, Abracl, Acsm3, Ada, Adap2, Adgre1, Adgre4, Adipoq, AF251705, AI607873, Aif1, Aim2, Alcam, Aldh1a1, Amy1, Ankrd1, Aoah,
Apobec1, Arxes1, Atad2, Batf3, Birc3, Birc5, Bst2, C1qc, C3ar1, C920021L13Rik, Cadps2, Calhm6, Casp4, Ccl12, Ccl5, Ccl6, Ccl9, Ccna2, Ccr2, Ccr3, Ccr5, Cd180, Cd200r1, Cd300lb, Cd300ld,
Cd302, Cd48, Cd52, Cd83, Cd84, Cd86, Cenpk, Cenpu, Cep192, Cep55, Ces1f, Cfap210, Cgas, Chdh, Chil3, Clec4a3, Clec4b1, Clec4d, Clec7a, Cma1, Ctsh, Ctss, Cxcl13, Cxcl16, Cxcr4,
Cyp2e1, Cytip, Dock2, Dpt, E130114P18Rik, Eif1a, Epsti1, Esco2, F8, Fabp7, Fcer1g, Fcgr2b, Fcgr3, Fcgr4, Gabra3, Gbp2, Gbp3, Gimap3, Gimap4, Gimap8, Gins1, Glipr1, Gm20559, Gm22620, Gmfg-ps,
Gngt2, Gpr171, Gpr18, Gpr34, Gpr65, Gzma, H2-Aa, H2-Ab1, H2-DMb1, H2-Eb1, H2-M3, H2-T24, Hells, Herc6, Hfe, Hltf, Hpgds, Hspe1-ps2, Ifi209, Ifit1bl1, Igsf6, Il10rb, Il15ra, Il1rl1, Ints6l,
Kank3, Klrd1, Krt8, Lair1, Lgals3, Lmo2, Lst1, Lum, Ly86, Ly96, Lyz2, Marchf1, Marveld2, Mmp12, Mpeg1, Mrc1, Ms4a4b, Ms4a4c, Ms4a6b, Ms4a6c, Ms4a6d, Ms4a7, Mterf1a, Mx1, Myo5a,
Naip5, Nkg7, Nostrin, Ear2, Nrg4, Oasl2, Orm1, Otulinl, P2ry10, P2ry13, Paip2b, Parp14, Parp2, Pbk, Plac8, Plbd1, Plek, Ppbp, Ppp1r9a, Prc1, Prcp, Proca1, Prune2, Tep1, Ptger2,
Ptpn18, Ptprc, Ptpro, Pycard, Pygl, Rab26os, Rab29, Rgs18, Rgs2, Rassf4, Rnaseh2b, Samd9l, Sla, Shtn1, Skap2, Slamf7, Slamf9, Slc16a7, Slc22a21, Slc35d2, Slc38a6, Slc39a2, Slfn2, Slfn4, Slfn8,
Smc2, Snx10, Snx5, Stap1, Tasor, Tcirg1, Tent5a, Tfec, Tlcd5, Tlr1, Tlr13, Tlr7, Tmem154, Tmem45b, Trarg1, Trim12a, Trim30d, Trim34a, Trim5, Trim59, Trim6, Tyrobp, Vcan, Vnn1, Wfdc17,
Zbp1, Zfp810

Gene set: MGS935 Murine age8wk gastroc mdx PBS treated v WT GSE7863
Study: GSE7863
